Belinostat_SW 900
Homo sapiens, Harmonizome dataset Tahoe Therapeutics Tahoe 100M Perturbation Atlas

Belinostat perturbation in SW 900 cell line (Tahoe Therapeutics)

Set type: drug perturbation
Association: gene-drug perturbation associations by differential expression of gene following drug perturbation
Measurement: gene expression by RNA-seq

Increased expression (100):
- PTGS2 (prostaglandin-endoperoxide synthase 2)
- CANX (calnexin)
- CYP1B1 (cytochrome P450 family 1 subfamily B member 1)
- HSP90B1 (heat shock protein 90 beta family member 1)
- P4HB (prolyl 4-hydroxylase subunit beta)
- APLP2 (amyloid beta precursor like protein 2)
- HSPA5 (heat shock protein family A (Hsp70) member 5)
- SQSTM1 (sequestosome 1)
- CXCL8 (C-X-C motif chemokine ligand 8)
- TPR (translocated promoter region, nuclear basket protein)
- HNRNPA2B1 (heterogeneous nuclear ribonucleoprotein A2/B1)
- GFPT1 (glutamine--fructose-6-phosphate transaminase 1)
- SOD2 (superoxide dismutase 2)
- SFTPA2 (surfactant protein A2)
- OGA (O-GlcNAcase)
- FTH1 (ferritin heavy chain 1)
- SEC31A (SEC31 homolog A, COPII component)
- SUCO (SUN domain containing ossification factor)
- CALU (calumenin)
- CALR (calreticulin)
- ADIPOR2 (adiponectin receptor 2)
- BASP1 (brain abundant membrane attached signal protein 1)
- EIF2AK3 (eukaryotic translation initiation factor 2 alpha kinase 3)
- HNRNPH1 (heterogeneous nuclear ribonucleoprotein H1)
- PLOD2 (procollagen-lysine,2-oxoglutarate 5-dioxygenase 2)
- HSP90AB1 (heat shock protein 90 alpha family class B member 1)
- BZW1 (basic leucine zipper and W2 domains 1)
- P4HA1 (prolyl 4-hydroxylase subunit alpha 1)
- SPAG9 (sperm associated antigen 9)
- SEC23A (SEC23 homolog A, COPII component)
- TTC3 (tetratricopeptide repeat domain 3)
- LCORL (ligand dependent nuclear receptor corepressor like)
- KDM3A (lysine demethylase 3A)
- ACBD3 (acyl-CoA binding domain containing 3)
- ABL2 (ABL proto-oncogene 2, non-receptor tyrosine kinase)
- POLR2A (RNA polymerase II subunit A)
- RAD21 (RAD21 cohesin complex component)
- BIRC6 (baculoviral IAP repeat containing 6)
- ARID4B (AT-rich interaction domain 4B)
- PPP1R15A (protein phosphatase 1 regulatory subunit 15A)
- FN1 (fibronectin 1)
- RABGEF1 (RAB guanine nucleotide exchange factor 1)
- TM9SF3 (transmembrane 9 superfamily member 3)
- KDM5B (lysine demethylase 5B)
- COPA (coat protein complex I subunit alpha)
- MARCHF6 (membrane associated ring-CH-type finger 6)
- HMGB3 (high mobility group box 3)
- WAC (WW domain containing adaptor with coiled-coil)
- YBX3 (Y-box binding protein 3)
- SDCBP (syndecan binding protein)
- APP (amyloid beta precursor protein)
- SUPT5H (SPT5 homolog, DSIF elongation factor subunit)
- CD109 (CD109 molecule)
- ANKRD17 (ankyrin repeat domain 17)
- ZSWIM6 (zinc finger SWIM-type containing 6)
- PELO (pelota mRNA surveillance and ribosome rescue factor)
- AFDN (afadin, adherens junction formation factor)
- NFKBIA (NFKB inhibitor alpha)
- RICTOR (RPTOR independent companion of MTOR complex 2)
- TMED2 (transmembrane p24 trafficking protein 2)
- WDR45B (WD repeat domain 45B)
- TENT2 (terminal nucleotidyltransferase 2)
- RC3H1 (ring finger and CCCH-type domains 1)
- SPTBN1 (spectrin beta, non-erythrocytic 1)
- CRIM1 (cysteine rich transmembrane BMP regulator 1)
- GOLGA4 (golgin A4)
- YTHDC1 (YTH N6-methyladenosine RNA binding protein C1)
- ZCCHC7 (zinc finger CCHC-type containing 7)
- HDLBP (high density lipoprotein binding protein)
- ANKRD28 (ankyrin repeat domain 28)
- RAB6A (RAB6A, member RAS oncogene family)
- PJA2 (praja ring finger ubiquitin ligase 2)
- FOS (Fos proto-oncogene, AP-1 transcription factor subunit)
- PIP5K1A (phosphatidylinositol-4-phosphate 5-kinase type 1 alpha)
- TBC1D8 (TBC1 domain family member 8)
- LIFR (LIF receptor subunit alpha)
- DNM1L (dynamin 1L)
- RAB1A (RAB1A, member RAS oncogene family)
- KLHL24 (kelch like family member 24)
- ETNK1 (ethanolamine kinase 1)
- CPEB4 (cytoplasmic polyadenylation element binding protein 4)
- UBR4 (ubiquitin protein ligase E3 component n-recognin 4)
- AKAP9 (A-kinase anchoring protein 9)
- SMOX (spermine oxidase)
- FAT1 (FAT atypical cadherin 1)
- FBXW7 (F-box and WD repeat domain containing 7)
- IQGAP1 (IQ motif containing GTPase activating protein 1)
- ANKHD1 (ankyrin repeat and KH domain containing 1)
- PICALM (phosphatidylinositol binding clathrin assembly protein)
- RBPJ (recombination signal binding protein for immunoglobulin kappa J region)
- YY1AP1 (YY1 associated protein 1)
- ARRDC3 (arrestin domain containing 3)
- ASXL1 (ASXL transcriptional regulator 1)
- PELI1 (pellino E3 ubiquitin protein ligase 1)
- LSM14A (LSM14A mRNA processing body assembly factor)
- ITGB1 (integrin subunit beta 1)
- PSME4 (proteasome activator subunit 4)
- COG5 (component of oligomeric golgi complex 5)
- G3BP2 (G3BP stress granule assembly factor 2)
- WDFY1 (WD repeat and FYVE domain containing 1)

Decreased expression (100):
NRG1, GAPDH, HMGA2, DCBLD2, ASPH, ITGA2, TMSB10, IFI27, MT2A, HSP90AA1, TMEM156, RPS6, FNDC3B, FTL, TRIO, NAMPT, KCNQ5, S100A6, SYT1, RPL37A, PTK2, MAP1B, IFI44L, NDRG1, DST,
ACTG1, KMT2E, NTN4, RPL35A, POTEF, B2M, LRMDA, PTMA, S100A10, RPS12, ETV1, ENO2, LY6E, STAT1, RPL9, ZMYND8, PHLDA1, RPS19, NPM1, IMMP2L, FOXP1, KLHL5, RAD51B, TSC22D1, RPL31,
KCNMA1, ZBTB20, OSMR, APBB2, AGAP1, RPS25, ERRFI1, ABCA1, SEPTIN9, TMEM165, TSHZ2, ELL2, TANC2, IFI6, RPL28, STC2, MAML2, NRP1, AKAP12, SOX4, MT1X, PITPNC1, SOX5, PKM, RPS20,
HMGA1, RPLP1, PLCB1, RPS16, EFNA5, RPLP2, RPS23, ZFP36L1, GLIS3, BABAM2, RPS24, RNF213, LOC102724023, NALF1, GPC6, RPL18, TTC28, SERPINE2, MAP4, SVIL, RBM39, UGCG, EIF2AK2, RPL8, IER3
